# Genes Down-Regulated In Neuro2a Htt25Q-ni Vs Htt72Q-ni Vs Htt72Q-i: Transcriptional Signature 4 PMID28743452

Organism: Homo sapiens
Source: Enrichr library HDSigDB Human 2021
Set type: gene signatures collected for Huntington's disease research
Resource: https://www.hdinhd.org/

Genes (446):
ABCB8, ABCE1, ACP3, ADARB1, AGRN, AIFM1, AKT1, ALYREF, AP1B1, AP2M1, AP4S1, AP5Z1, APP, AR, ARHGDIA, ARID3A, ARPC2, ARRB1, ATAD2B, ATF2, ATN1, ATP6V1C1, ATXN1, ATXN7, BAG2,
BAG6, BARD1, BCL2, BEND7, BIRC3, BIRC8, BNIP2, BRCA2, BRF1, BYSL, C1QBP, CABP1, CACNA1A, CACYBP, CALM2, CALM3, CALR, CAND1, CANX, CBX8, CCDC9, CCDC90B, CCT2, CCT6A, CDC37,
CDC42, CDC42BPB, CDC5L, CDC73, CDK10, CDK2, CEP97, CFTR, CHCHD1, CHORDC1, CLCN4, CLK2, CLNS1A, CNGA3, COPS4, COPS5, CPLX1, CPSF2, CPSF4, CREB3, CREBZF, CRK, CSNK2A1, CSNK2A3, CSTF2,
CTTN, CTU2, CUL1, CUL3, CUL4A, CUL5, CYB5R4, DCUN1D1, DCUN1D5, DDA1, DDX1, DDX21, DES, DIABLO, DNMT3B, DUS1L, DYNLL1, E2F4, EEF1A1, EEF1A1P5, EEF1E1, EGFR, EGR1, EIF1AX, EIF1AY,
EIF1B, EIF2AK3, EIF2S1, EIF2S2, EIF3G, EIF5, EIF6, ELAVL1, ELP1, ERBB4, ERGIC2, ERH, ERLIN2, ESR1, ETF1, EWSR1, EXOSC1, F8, FBN1, FBXO6, FKBP3, FKBP4, FKBP8, FLNA, FN1,
FOS, FTSJ3, FUS, GABARAP, GAPDH, GFI1B, GIGYF1, GNAI3, GPM6B, GRB2, GRK5, GSK3B, GSPT2, GTF2I, GUSB, H2BC11, HADHB, HAS3, HDAC1, HDAC11, HDAC3, HDAC4, HDAC5, HDGF, HIF1A,
HNF1A, HNF4A, HNRNPA2B1, HNRNPK, HSP90AA1, HSP90AA4P, HSP90AB1, HSP90AB3P, HSPA1A, HSPA1B, HSPA5, HSPA8, HSPA9, HSPB1, HSPD1, IDE, IKBKB, IKBKE, IKBKG, ILF3, ILK, INTS6L, IQCB1, IQGAP1, IRF2,
ISG15, ITGA4, ITPR1, ITSN1, JUN, KIAA0753, KPTN, KRABD3, LIG4, LIN7C, LMAN1, LYAR, MAGOH, MAN2C1, MAP2K3, MAP3K1, MAP3K7, MAP4K2, MAPK13, MAPK14, MAPK6, MARK3, MARS1, MAST1, MAVS,
MDM2, MED10, MEMO1, METTL1, METTL22, METTL5, MLH1, MMS19, MOV10, MPHOSPH10, MRPL11, MRPL33, MRPL58, MYO9B, NAIP, NAP1L1, NAT10, NCBP1, NECTIN1, NEDD8, NEMF, NFKB2, NFKBIA, NIF3L1, NIFK,
NMT1, NOA1, NOL10, NOL9, NOP56, NOP9, NOS2, NPM1, NSD2, NTRK1, NUBP2, NUDC, NUDCD2, OAS3, ONECUT1, PABPN1, PARP1, PAXIP1, PCLAF, PDCD11, PDIA3, PDLIM5, PELP1, PFAS, PHYH,
PIDD1, PIN1, PKM, PLK1, PLS3, PML, POLR2A, POLR2F, POLR2K, POT1, PPA1, PPARGC1A, PPFIA2, PPIA, PPM1B, PPP1CA, PPP1R14B, PPP2CA, PPP2CB, PPP2R1A, PPP2R2D, PPP3R1, PRDX1, PRKAA1, PRKCD,
PRKDC, PRORP, PRRC2A, PSMA3, PSMB1, PSMB7, PSMD1, PSMD11, PSMD2, PSMD4, PSMD6, PYGL, PYM1, RAD23A, RAD51, RAF1, RB1, RBM25, RELA, RGS19, RHBDD3, RIPK1, RNF10, RNPS1, RPL11,
RPL18, RPL23, RPL27A, RPL29, RPL5, RPLP0, RPLP0P6, RPP30, RPS3, RPS3A, RPS8, RPSA, RPSA2, RRP12, RRP9, RWDD3, S100A9, SAP18, SART1, SDHAF2, SENP3, SEPTIN2, SEPTIN3, SETDB1, SFPQ,
SFXN1, SFXN3, SH3GLB2, SHBG, SIAH2, SIRT1, SIRT3, SIRT4, SIRT7, SIX4, SLC18A2, SLC25A37, SLC25A5, SMARCA4, SMARCA5, SMARCAD1, SMG1, SMN1, SMN2, SP1, SPCS3, SPTAN1, SRPK1, SRPK2, SRRM1,
SRRM2, SRSF1, SRSF5, SSBP1, STAT1, STON2, STUB1, SUB1, SUGT1, SUMO1, SUMO2, SUPT16H, SWI5, TADA2A, TAOK2, TBP, TCEA1, TCERG1L, TECPR2, TERF1, TERF2, THG1L, THOC2, THOC6, TIAL1,
TIMM50, TIMM9, TINF2, TMEM126A, TMEM132A, TOMM20, TOP1, TP53, TP53RK, TRAF6, TRIM11, TRIM27, TRIM39, TRIM63, TRMT10C, TRMT61A, TRNT1, TRO, TRUB1, TSC22D1, TSFM, TSLIG3A, TUBB4A, TXNDC17, U2AF2,
UBA5, UBA7, UBB, UBC, UBD, UBE2D2, UBE2E1, UBE2E3, UBE2I, UBE2N, UBE2NL, UBE3A, UBE3C, UBL4A, UBQLN1, UCHL5, UNC119, UPF1, UQCRFS1, UQCRFS1P1, USP14, USP15, USP21, USP39, USP5,
USP7, VCAM1, VCL, VCP, VDAC1, VIM, VPS36, VRK1, WDR12, WDR3, XAF1, XIAP, XRCC3, YWHAB, YWHAE, YWHAQ, YWHAZ, ZBED3, ZDHHC20, ZFP57, ZNF668

Study: PMID:28743452
